# LJP006 SKBR3 3H-AT-7519-10

Organism: Homo sapiens
Source: Enrichr library LINCS L1000 Chem Pert
Set type: genes differentially expressed after treatment with a drug or compound
Resource: https://clue.io/

Up-regulated or higher (89):
ADA2 AIF1 AK4 AKR7A3 AOC1 ATP2B1 BCL11A BHLHE40 BNIP3L BST2 BTN3A2 CD59 CETN2 CFB CHL1 CKAP4 COL1A2 COL3A1 COL5A2 CTSZ CTTN CYP2C18 DARS1 DDX3Y EIF1AY
EIF5A F8 FCGRT FOLR1 FOSB GALNT1 GATM GPRC5B GPX1 GSTM3 H1-2 H2BC5 HIBCH HPGD IFI6 IFITM1 IFITM2 IFITM3 IGFBP3 ITM2A ITM2C KDM5D KNG1 LAGE3 LAPTM4B
LTA4H MAGEA3 MAGEA6 MDFIC ME1 MSN MYO6 NKTR NTS PAPSS2 PEG3 PGK1 PLAUR PLS3 PRAME PSENEN PSPH PTPRC PTX3 PYCARD RABAC1 SCP2 SEPTIN10 SERPINE2 SKIC2
SLC39A8 SRRM2 TARBP1 TMEM14B TMEM158 TNNT1 TPM2 UCHL1 UGP2 VIM WASHC4 YWHAZ ZNF91 ZSCAN18

Down-regulated or lower (115):
SCGB2A2 WDR82 TASOR2 DNAJB1 ID2 YTHDF1 WEE1 IGL NET1 ABL1 CCNE2 NXT1 TIMM9 ARID4B FASTKD5 HIC2 RPP38 MTSS1 ZFP36L2 USP1 TAF4 BAZ1B KIF14 MCL1 KDM7A
VEZF1 TBPL1 CDKN1B SASH1 PDLIM5 RHOB ETS2 PFKP CCNA2 PPM1D DUSP1 HERPUD1 CHIC2 ZNF22 MAT2A SCAF8 NFIL3 INSIG1 DKK1 SYNJ2 RBPMS BASP1 FOXG1 EGR2 DDIT4
KHDC4 FEM1B HES1 ADO NUP62 PMM2 SETD5 MGP BAG5 NUFIP1 KRT17 MYC MAK16 IGFBP6 TRIB3 ELL2 FEZ1 MMP7 CMAHP COIL PROM1 TBP HSPA6 NEDD9 BCL7B
BMP7 RNF38 MYH11 IGHM ISG20L2 RARRES1 FBXO5 MAP3K4 KRT23 JCHAIN CRK MED17 MAPK6 ID1 TIPARP EFNA1 ID3 CCN1 COL15A1 TFAP2C IGLV2-23 RBM15 KRT15 TOB2 KAT6A
CDC25A CLDN4 AURKA APOLD1 RAE1 SLC6A14 IER3 GEM GABPB1 SPATA2 CSNK1D NFKBIA ARHGEF3 CLU PER2
